LJP005 HS578T 3H-TG-101348-3.33
Homo sapiens, Enrichr library LINCS L1000 Chem Pert

Set type: genes differentially expressed after treatment with a drug or compound
Resource: https://clue.io/

Up-regulated or higher (36):
- ACTA2 (actin alpha 2, smooth muscle)
- ASNS (asparagine synthetase (glutamine-hydrolyzing))
- ASS1 (argininosuccinate synthase 1)
- C6orf62 (chromosome 6 open reading frame 62)
- CDKN1A (cyclin dependent kinase inhibitor 1A)
- CELF2 (CUGBP Elav-like family member 2)
- CHAC1 (ChaC glutathione specific gamma-glutamylcyclotransferase 1)
- CTH (cystathionine gamma-lyase)
- DCN (decorin)
- DDIT4 (DNA damage inducible transcript 4)
- DDX3Y (DEAD-box helicase 3 Y-linked)
- GAS1 (growth arrest specific 1)
- GPM6B (glycoprotein M6B)
- HERPUD1 (homocysteine inducible ER protein with ubiquitin like domain 1)
- ITM2A (integral membrane protein 2A)
- LONP2 (lon peptidase 2, peroxisomal)
- LPIN1 (lipin 1)
- MBP (myelin basic protein)
- MPC1 (mitochondrial pyruvate carrier 1)
- NDRG2 (NDRG family member 2)
- NOTCH1 (notch receptor 1)
- NR4A2 (nuclear receptor subfamily 4 group A member 2)
- OAT (ornithine aminotransferase)
- PIK3R1 (phosphoinositide-3-kinase regulatory subunit 1)
- PLAGL1 (PLAG1 like zinc finger 1)
- PLS3 (plastin 3)
- POLG2 (DNA polymerase gamma 2, accessory subunit)
- PSAT1 (phosphoserine aminotransferase 1)
- RBP1 (retinol binding protein 1)
- RPS4Y1 (ribosomal protein S4 Y-linked 1)
- RSRP1 (arginine and serine rich protein 1)
- SERPINF1 (serpin family F member 1)
- SIK1 (salt inducible kinase 1)
- TSC22D3 (TSC22 domain family member 3)
- TUBB2A (tubulin beta 2A class IIa)
- ZFAND5 (zinc finger AN1-type containing 5)

Down-regulated or lower (33):
ALOX5 AMOTL2 ARHGDIB C3AR1 CCL2 CCN1 CCN2 CD24 CDH2 CX3CR1 DKK1 EDN1 EREG ESR1 EVI2A FCN1 FOSL1 HMGA2 HMGCS2 KRT18 LGR5 MYBL1 MYOF NPY1R SDC4
SERPINA1 TACSTD2 TFF1 THBS1 TLR4 TNFRSF11B VCAN XIST
